# MN-64

Organism: Homo sapiens
Source: Enrichr library Proteomics Drug Atlas 2023
Set type: proteins whose abundance changes after treatment with a compound
Resource: https://www.nature.com/articles/s41587-022-01539-0

Up-regulated or higher (145):
- ZFYVE28 (zinc finger FYVE-type containing 28)
- IRF2BPL (interferon regulatory factor 2 binding protein like)
- MT1E (metallothionein 1E)
- DUSP4 (dual specificity phosphatase 4)
- ZNF888 (zinc finger protein 888)
- TIMP1 (TIMP metallopeptidase inhibitor 1)
- MAST3 (microtubule associated serine/threonine kinase 3)
- ZNF280B (zinc finger protein 280B)
- KLHDC10 (kelch domain containing 10)
- RWDD2B (RWD domain containing 2B)
- SEMA4B (semaphorin 4B)
- GPAT3 (glycerol-3-phosphate acyltransferase 3)
- DCLRE1B (DNA cross-link repair 1B)
- FLII (FLII actin remodeling protein)
- POLE4 (DNA polymerase epsilon 4, accessory subunit)
- NR4A2 (nuclear receptor subfamily 4 group A member 2)
- CYP1A1 (cytochrome P450 family 1 subfamily A member 1)
- PTRHD1 (peptidyl-tRNA hydrolase domain containing 1)
- SNRK (SNF related kinase)
- MLPH (melanophilin)
- NT5E (5'-nucleotidase ecto)
- STC2 (stanniocalcin 2)
- DHRS3 (dehydrogenase/reductase 3)
- PLA2G12A (phospholipase A2 group XIIA)
- FRMPD1 (FERM and PDZ domain containing 1)
- TNKS (tankyrase)
- ALDH1A3 (aldehyde dehydrogenase 1 family member A3)
- DIXDC1 (DIX domain containing 1)
- SH3BP5 (SH3 domain binding protein 5)
- SS18L1 (SS18L1 subunit of BAF chromatin remodeling complex)
- ANKH (ANKH inorganic pyrophosphate transport regulator)
- EREG (epiregulin)
- PPM1L (protein phosphatase, Mg2+/Mn2+ dependent 1L)
- LIMK1 (LIM domain kinase 1)
- CAB39L (calcium binding protein 39 like)
- WDR53 (WD repeat domain 53)
- NR3C1 (nuclear receptor subfamily 3 group C member 1)
- RTN2 (reticulon 2)
- SSH2 (slingshot protein phosphatase 2)
- PLAU (plasminogen activator, urokinase)
- AMOTL1 (angiomotin like 1)
- MEAK7 (MTOR associated protein MEAK7)
- BLZF1 (basic leucine zipper nuclear factor 1)
- CASC3 (CASC3 exon junction complex subunit)
- AGPAT4 (1-acylglycerol-3-phosphate O-acyltransferase 4)
- AMOTL2 (angiomotin like 2)
- MT1X (metallothionein 1X)
- ID1 (inhibitor of DNA binding 1)
- BMP1 (bone morphogenetic protein 1)
- SEC24D (SEC24 homolog D, COPII component)
- B3GNT3 (UDP-GlcNAc:betaGal beta-1,3-N-acetylglucosaminyltransferase 3)
- GLCCI1 (glucocorticoid induced 1)
- PRELID3B (PRELI domain containing 3B)
- KLK6 (kallikrein related peptidase 6)
- LOXL2 (lysyl oxidase like 2)
- HAS3 (hyaluronan synthase 3)
- ZFP36L1 (ZFP36 like 1 zinc finger CCCH-type)
- ZFP37 (ZFP37 zinc finger protein)
- CLIP2 (CAP-Gly domain containing linker protein 2)
- SHROOM2 (shroom family member 2)
- KMT2B (lysine methyltransferase 2B)
- MED22 (mediator complex subunit 22)
- LAMC2 (laminin subunit gamma 2)
- TSC22D4 (TSC22 domain family member 4)
- AMOT (angiomotin)
- BLOC1S3 (biogenesis of lysosomal organelles complex 1 subunit 3)
- FAM117B (family with sequence similarity 117 member B)
- TSPAN31 (tetraspanin 31)
- CNNM1 (cyclin and CBS domain divalent metal cation transport mediator 1)
- SIDT2 (SID1 transmembrane family member 2)
- ETS2 (ETS proto-oncogene 2, transcription factor)
- ARHGEF39 (Rho guanine nucleotide exchange factor 39)
- HPCAL1 (hippocalcin like 1)
- CDKN1C (cyclin dependent kinase inhibitor 1C)
- MT1F (metallothionein 1F)
- SMAD3 (SMAD family member 3)
- KLHDC8B (kelch domain containing 8B)
- FAM110C (family with sequence similarity 110 member C)
- KIAA1217 (KIAA1217)
- SH3BP2 (SH3 domain binding protein 2)
- PLAUR (plasminogen activator, urokinase receptor)
- FANCL (FA complementation group L)
- AXIN1 (axin 1)
- SERPINE1 (serpin family E member 1)
- NES (nestin)
- MT2A (metallothionein 2A)
- AKAP12 (A-kinase anchoring protein 12)
- PRAG1 (PEAK1 related, kinase-activating pseudokinase 1)
- ALDH1A2 (aldehyde dehydrogenase 1 family member A2)
- AREG (amphiregulin)
- DOCK4 (dedicator of cytokinesis 4)
- PIM3 (Pim-3 proto-oncogene, serine/threonine kinase)
- PATJ (PATJ crumbs cell polarity complex component)
- KIF1B (kinesin family member 1B)
- ABCB1 (ATP binding cassette subfamily B member 1)
- ZWINT (ZW10 interacting kinetochore protein)
- MAML1 (mastermind like transcriptional coactivator 1)
- COL14A1 (collagen type XIV alpha 1 chain)
- GDF15 (growth differentiation factor 15)
- MISP3 (MISP family member 3)
- KLF10 (KLF transcription factor 10)
- HS3ST1 (heparan sulfate-glucosamine 3-sulfotransferase 1)
- RNF146 (ring finger protein 146)
- ZNF555 (zinc finger protein 555)
- NRP1 (neuropilin 1)
- MPDZ (multiple PDZ domain crumbs cell polarity complex component)
- ERC2 (ELKS/RAB6-interacting/CAST family member 2)
- CORO2B (coronin 2B)
- ADGRF1 (adhesion G protein-coupled receptor F1)
- TNFRSF1A (TNF receptor superfamily member 1A)
- PCMTD1 (protein-L-isoaspartate (D-aspartate) O-methyltransferase domain containing 1)
- TPM2 (tropomyosin 2)
- ATXN7L3 (ataxin 7 like 3)
- FAM110A (family with sequence similarity 110 member A)
- TNFRSF6B (TNF receptor superfamily member 6b)
- HMBOX1 (homeobox containing 1)
- SYNJ2 (synaptojanin 2)
- PLEK2 (pleckstrin 2)
- FOSL1 (FOS like 1, AP-1 transcription factor subunit)
- JARID2 (jumonji and AT-rich interaction domain containing 2)
- BCAR3 (BCAR3 adaptor protein, NSP family member)
- FOSL2 (FOS like 2, AP-1 transcription factor subunit)
- FTH1 (ferritin heavy chain 1)
- MYH3 (myosin heavy chain 3)
- PHETA1 (PH domain containing endocytic trafficking adaptor 1)
- DMTF1 (cyclin D binding myb like transcription factor 1)
- VAMP4 (vesicle associated membrane protein 4)
- B4GALNT1 (beta-1,4-N-acetyl-galactosaminyltransferase 1)
- TPM4 (tropomyosin 4)
- ERRFI1 (ERBB receptor feedback inhibitor 1)
- ARHGAP44 (Rho GTPase activating protein 44)
- ZNF518A (zinc finger protein 518A)
- TWSG1 (twisted gastrulation BMP signaling modulator 1)
- ABCD1 (ATP binding cassette subfamily D member 1)
- MAP3K11 (mitogen-activated protein kinase kinase kinase 11)
- MYRF (myelin regulatory factor)
- SEMA7A (semaphorin 7A (JohnMiltonHagen blood group))
- OTUB2 (OTU deubiquitinase, ubiquitin aldehyde binding 2)
- RAET1G (retinoic acid early transcript 1G)
- VAMP8 (vesicle associated membrane protein 8)
- FGFBP1 (fibroblast growth factor binding protein 1)
- TPM3 (tropomyosin 3)
- PNPLA6 (patatin like domain 6, lysophospholipase)
- RBPJL (recombination signal binding protein for immunoglobulin kappa J region like)
- GON7 (GON7 subunit of KEOPS complex)

Down-regulated or lower (146):
ZBTB45, OTX1, DMD, DMWD, MARVELD3, MIEF1, ENC1, NMU, TMEM131L, HSBP1, ZC3HAV1, PRDM4, RNF7, SFT2D3, SLF1, PLEKHG4, ARSB, CACNB3, HDAC7, IGFBP3, CSNK1G3, ZNF623, EIF4EBP2, TMEM160, ICAM5,
SAPCD2, NHEJ1, NHSL1, S100A5, TCEA3, FGFR4, SYNGR2, TRAIP, ZMAT3, COX19, SUSD2, ADIRF, ZNF219, AHR, TSPAN5, RAB20, CYP24A1, PDE6D, CR2, MDM2, CLTA, PLA2G6, MGAT4B, JDP2, COXFA4,
SYBU, MYC, TIPE1, MINDY4, RUFY3, DHRS13, NTN1, NFE2L3, HDAC5, ZNF362, BRPF3, PLSCR1, SLC23A2, NEBL, ALG10B, RARG, HAUS1, MTHFD2L, DAAM1, VSNL1, JAG2, CHMP1B, HSD17B7, DXO, DNAH6,
CLK2, HSPA1L, PCNX1, PPP2R2B, CSNK1G2, MAST1, XRCC2, RCOR2, AUNIP, COX6B1, TIMM8B, SHKBP1, POLR2M, LRFN3, SRRD, GATA6, GREB1, RERE, TMEM177, TFR2, TMEM231, CISD3, SLC25A39, HMGCR, ERVMER34-1,
PTPRD, MRPL50, SYT1, EPOP, CCN1, TNS1, CCDC77, ARG2, MARCKSL1, TNS3, ZBTB12, ZNF483, POLR3K, COA5, FGGY, BMP4, GPN3, FGF2, MAZ, TMUB2, FDFT1, GFOD2, TMSB10, SUCO, PCSK9,
SNX13, TRAK2, SPATA20, ACSL6, ATP6V1F, CFAP47, ORC6, ZBTB20, PET117, ZNF395, LYRM4, ZIC5, GIGYF1, ZNF264, ARL4A, KRIT1, AKAP6, SCARA3, PMS2, ANKEF1, TRIB3
